# Thiamphenicol-1500 mg/kg in Water-Rat-Kidney-3d

Organism: Rattus norvegicus
Source: Enrichr library DrugMatrix
Set type: genes differentially expressed in rat or human cells and tissues after a compound
Resource: https://ntp.niehs.nih.gov/drugmatrix/

Up-regulated or higher (366):
Acaa1b Acaa2 Acadl Acads Acadvl Acd Acsm2 Acss2 Acy1 Adam15 Adh1c Adora3 Agpat1 Agrn Aifm1 Akr1a1 Alad Alas1 Anapc15 Anapc2 Ap2m1 Apoe Apoo Arhgef12 Arid2
Arpc1a Arpin Atg101 Atp13a1 Atp1b1 Atp5f1d Atp6v0b Atp6v1c1 Atrnl1 Baz1b Bnip3l Bola1 Btg2 C13h1orf115 C5h1orf210 Calml4 Cavin3 Cbx6 Ccdc22 Ccni Cd74 Cdhr5 Cdk19 Chkb Cib1
Cisd3 Clk4 Cln6 Clpp Cmbl Cnppd1 Cnpy3 Cog2 Comtd1 Cope Cops4 Cops6 Cops9 Copz1 Cotl1 Cox14 Cox19 Cox7a2l Cpt1a Ctsf Cuta Cx3cl1 Cyp2e1 Dcxr Ddit4l
Ddx24 Decr1 Depp1 Dis3l Dlc1 Dnajc15 Dnpep Dohh Dpp7 Dus1l Dusp11 Dync1li2 Echdc2 Eef1b2 Eef2 Eif3g Eif5 Emc3 Ephx2 Erp29 Espn Exosc4 Exosc5 Ezr Fahd2a
Fam20c Fam98a Fbxo9 Fbxw5 Fcgrt Fgf9 Fmo1 Folr1 Fuca1 Fuom Fxyd2 G0s2 G6pc1 Gadd45gip1 Gal Gars1 Gbe1 Gchfr Gda Glb1 Glod5 Gnmt Gpx3 Grhpr Grpel1
Gsta2 Gstp1 Guk1 H1f0 Haao Hadh Hbs1l Hexa Hspa8 Iah1 Ier2 Igfbp2 Il33 Inmt Ip6k1 Itpa Kcna2 Kdelr1 Kgd4 Khk Kifap3 Kifc1 Klf6 Klf9 Kmo
Kmt5a Krt7 Lamp1 Lamtor4 Laptm4b Ldha Ldhb Ldhd Lias Lman1 LOC100125365 LOC682217 Lrpap1 Lypla1 Macrod1 Maf Manbal Mbd3 Mcrip2 Mdh1 Mgat4b Mgmt Mgst1 Mif Mpp1
Mpst Mrpl16 Mrpl28 Mrpl32 Mrpl9 Mrps23 Mrps25 Mrps33 Mrps35 Mrps9 Msrb1 Mtarc2 Myh11 Nap1l4 Nat8f3 Naxd Naxe Ncbp1 Ncoa1 Ndufa10l1 Ndufa3 Ndufa5 Ndufaf8 Ndufb7 Ndufb8
Ndufs7 Neurl2 Nf1 Nit1 Nme2 Nme3 Nomo1 Nr1h3 Ntmt1 Nubp1 Nudt14 Nudt16l1 Odc1 Os9 Osgin1 Pah Palm2akap2 Papss2 Park7 Paxx Pbld1 Pccb Pck1 Per1 Pfdn1
Pfdn5 Pgcka1 Pgm2 Phpt1 Pitpnb Pkp2 Plpp3 Pmpca Pmvk Pnpla2 Pop5 Popdc2 Ppie Ppp1r1a Ppp3ca Prodh2 Prr14l Psma4 Psmb10 Psmb3 Psmb4 Psmb7 Psmc2 Psmc4 Psmd13
Psmd3 Psmd4 Psme1 Psme4 PTHR1 Ptpro Puf60 Pxmp4 Rab17 Rarres2 Rbis Rbp1 Rbpms Rbpms2 Ren Rexo2 RGD1561181 RGD1564906 Rhcg Rhoc Rin2 Rnpep Rpl12 Rpl21 Rpl32
Rpl39 Rpl6 Rps10 Rps11 Rps15 Rps17 Rps20 Rps3a Rps6 RT1-Da S100a16 Samm50 Sar1b Scnm1 Sdcbp Sdhb Selenbp1 Septin1 Serf2 Sertad1 Slc17a5 Slc19a1 Slc22a1 Slc22a18 Slc25a25
Slc25a33 Slc25a45 Slc29a3 Slc2a5 Slc37a4 Slc4a4 Slc6a18 Slc6a8 Slc7a12 Sparc Sparcl1 Spp2 Sptlc1 Srrm2 Srsf5 St3gal5 St3gal6 Dst Taldo1 Tarbp2 Tatdn2 Tbca Tff3 Thap3 Thnsl2
Timm13 Timm8a1 Tle5 Tmem147 Tmem14c Tmem176a Tmem205 Tmem223 Tmem252 Tmem256 Tmem38a Tmem50a Tnfsf13 Tnpo3 Tob2 Tor1aip1 Trak1 Trappc1 Trappc6a Tsc22d4 Tsen34 Tsku Tst Ttc1 Txndc15
Txnip Tyrobp Uap1l1 Ubxn6 Ugdh UGT1A6 Upb1 Uqcc2 Urod Use1 Usp2 Usp3 Wbp1l Wfdc2 Xylb Yipf1

Down-regulated or lower (234):
Sc5d, Cfl1, Myh9, Selenop, Enpep, Tceal9, Ccdc47, Nptn, Bpnt1, Ppp1cc, Smim14, Calm2, Cryab, Arl6, Dlat, Chd1l, Cltc, Tceal8, Hprt1, Golga7, Mpc1, Top1, Lactb2, Babam2, Gucy1b2,
Tfrc, Prph, Ube2b, Hao2, Mtch2, Sdhd, Cdh1, Smad5, Nherf1, Rfk, Rraga, Ndufs2, Cox5a, Pdia3, Ggh, Srsf11, Mmp14, Timm23, C10h5orf15, Nit2, Hnmt, Cept1, Clta, Arf4, Rpl10a,
Sod2, Cs, Cyb5b, Hoga1, Hspa5, Ppfibp1, Epcam, Pgrmc1, Umod, Bri3, Atp5mc3, Ppp2ca, Btbd1, Ran, Btbd2, Copa, Pnrc2, Defb1, Hipk1, Clcn1, Slc38a2, Hmga2, Acta2, Bkgd, Nedd4,
Dynll1, Nnt, Anxa1, Nptxr, Perp, Atp6ap2, Rps8, Msmo1, Igfbp5, Cdc42, Etnk1, Atad1, Cth, Pts, Dusp7, Gsr, Fbp1, Pgk1, Dio1, Agxt2, Acox1, Chpt1, Galnt11, Spp1, Dhtkd1,
Rpl10, Mrfap1, Adss2, C1qbp, Hspe1, Sypl1, Tspan3, Cyb5a, Tmed10, Smim7, Rida, Hsbp1, Fbxw11, Egf, Wsb2, Ldhal1, Sert1, Itgb1, Ybx1, Mrpl53, Bzw1, Cul3, Plekhb2, Ppp2r1b, Atp5mc2,
Pcyt1a, Glul, Psma1, Ctsd, LOC685548, Pnp, Rbm39, Canx, Ostf1, Ilk, Npm1, Sft2d1, Nid2, Atp6v1a, Sfpq, Aldh6a1, Prdx2, Lyz2, Adi1, Tuba1b, Nrep, Zfp36l1, Aadat, Uqcrh, Uqcrc2,
Slc30a9, Wls, Snx3, Hnrnpk, Sostdc1, Col4a5, Txn1, Gnpnat1, Kank1, Ivns1abp, Pcbp1, Pabir1, LOC690109, Fth1, Gfm1, Prdx1, Slc27a2, Rheb, Gclm, Echs1, Dek, Mgp, Ppp1cb, Vdac2, Rab5if,
Slco1a1, Atp5f1c, Gabarap, Mal2, Cycs, LOC103690178, Fmo3, Calb1, Selenof, Ankrd13c, Bcap31, Acsl3, Pgap2, Hmgb1, Stmn1, Atp5f1a, Hnrnpa1, Slc3a1, Atp1b3, Tmem183a, Vdac3, Gatm, Prkar2a, Cmpk1, Gdi2,
Auh, Ewsr1, Nudt4, Atp5pb, Slc25a3, Calm3, Lamp2, Tram1, Suclg1, Hand1, Ces1c, Ugp2, Picalm, Rab5a, Slc7a9, Dennd5a, Dstn, Tpt1, Anpep, Hibadh, Alas2, Ca2, Anxa5, Ndfip1, Tacr1,
Rnf5, Gss, Ndrg1, Sec11a, Tns1, Tmed2, Lrp2, Kiaa1191, Cxxc5
